CB-87-GT98_10uM
Homo sapiens, Harmonizome dataset NIBR DRUG-seq U2OS MoA Box Gene Expression Profiles

Dose=10uM, Necrosulfonamide, Covalent Necroptosis Inhibitors;Reduces sulfur mustard intoxication targeting GSDMD, MLKL (Novartis, 1566236)

Link: https://pubchem.ncbi.nlm.nih.gov/compound/1566236
Set type: drug perturbation
Association: gene-drug perturbation associations by differential expression of gene following drug perturbation
Measurement: gene expression by RNA-seq

Increased expression (5):
- FTH1 (ferritin heavy chain 1)
- BEST1 (bestrophin 1)
- FTL (ferritin light chain)
- MYL6 (myosin light chain 6)
- CLPTM1L (CLPTM1 like)

Decreased expression (30):
- KRT17 (keratin 17)
- ROMO1 (reactive oxygen species modulator 1)
- POLR2L (RNA polymerase II, I and III subunit L)
- DHRS2 (dehydrogenase/reductase 2)
- C19orf33 (chromosome 19 open reading frame 33)
- ANXA2 (annexin A2)
- COX8A (cytochrome c oxidase subunit 8A)
- SNRPB (small nuclear ribonucleoprotein polypeptides B and B1)
- MZT2B (mitotic spindle organizing protein 2B)
- S100A2 (S100 calcium binding protein A2)
- CALR (calreticulin)
- RPL37A (ribosomal protein L37a)
- PTOV1 (PTOV1 extended AT-hook containing adaptor protein)
- KRT75 (keratin 75)
- TMEM109 (transmembrane protein 109)
- BLOC1S1 (biogenesis of lysosomal organelles complex 1 subunit 1)
- MRPL14 (mitochondrial ribosomal protein L14)
- MYL9 (myosin light chain 9)
- TAGLN (transgelin)
- PHPT1 (phosphohistidine phosphatase 1)
- KRTAP2-3 (keratin associated protein 2-3)
- LGALS1 (galectin 1)
- GADD45GIP1 (GADD45G interacting protein 1)
- RPS15 (ribosomal protein S15)
- MZT2A (mitotic spindle organizing protein 2A)
- ATOX1 (antioxidant 1 copper chaperone)
- PSMC3 (proteasome 26S subunit, ATPase 3)
- SDF2L1 (stromal cell derived factor 2 like 1)
- SELENOH (selenoprotein H)
- S100A6 (S100 calcium binding protein A6)
